Organism: Homo sapiens
Source: CM4AI KOLF21J CRISPRi Gene Perturbation Atlas, Harmonizome

Up-regulated genes (239):
ABCA4, ABCC3, ABHD14A, ADH1A, AGAP2, AKAP3, ALLC, ANGPTL5, APLN, APOBEC1, AQP7B, ARHGDIB, ARID1B, ASB17, ASGR2, ATOH1, B3GNT3, BATF, BMP8B, BPIFB1, C11orf86, C18orf63, C19orf38, C1orf210, C1orf232,
C20orf144, C6orf118, CA9, CACNA1S, CAMK2B, CCNA1, CCNH, CD19, CD1D, CELA2A, CFAP100, CFAP157, CFAP276, CFAP47, CGAS, CHRM1, CLDN16, CLNK, CLSPN, COG5, CSNK2A2IP, CT55, CTAGE1, CYP2D6, CYP2E1,
CYP2W1, CYSRT1, DORIP1, DPPA3, DRD3, ECM1, EEF1AKMT1, EFCAB3, ESAM, EXOC3L4, FAM151A, FBXO16, FCN3, FGL2, FPR1, FSTL3, FUT6, FYB2, GABRA6, GDF7, GGCT, GHRH, GIPC3, GJB1, GJD3,
GK3, GLI1, GLP1R, GNAT1, GNAT3, GOLGA8R, GSTM5, H2BK1, H4C12, HAPLN2, HBE1, HCRTR1, HGD, HIF1A, HRH1, HSD17B13, HTD2, HTR3C, IFI35, IL10RA, ISM2, ITGB3, IZUMO4, KAT6A, KCNE2,
KIAA0513, KIF19, KLF4, KRTAP5-7, LCN9, LETMD1, LGALS9, LRRC52, LRRC56, LRRC63, LTF, LY6L, LYAR, MAB21L1, MAB21L3, MAG, MAGEB17, MAMDC4, MBD3L3, MRLN, MROH6, MRPL42, MS4A4A, MSX2, MUSK,
MUSTN1, MYH11, MYH7, MYO1G, NAP1L4, NCDN, NDP, NEO1, NEUROD4, NMBR, NOTUM, NPIPA8, NPIPB8, NR0B1, OAS3, OCSTAMP, OR10G3, OR11H4, OR13A1, OR14A16, OR1B1, OR51I1, OR56A4, OR6J1, OR9Q1,
OSR1, P2RY2, P2RY8, PAPSS2, PCDHB6, PCDHGB4, PENK, PER3, PGM1, PHF21A, PITX3, PKD2L1, PLA2G2A, PLA2G2C, PNLIPRP1, POLR2K, PPP6R2, PRELP, PRSS21, PRSS36, PTP4A1, RAB18, RAB40AL, RAET1G, RASL10A,
RBBP8NL, RBM24, REEP2, RGL4, RHAG, RIMBP2, RPS20, RSRC1, RUNX3, RWDD1, RXYLT1, SCEL, SCP2, SERPINB3, SERPINB8, SFTPB, SLC16A6, SLC22A6, SLX4, SMLR1, SMTNL1, SOAT2, SPMIP10, ST6GALNAC1, STAMBP,
STAP1, STING1, SUGP1, SUGP2, SULT1C3, SULT2A1, SVIP, TAS1R1, TBX10, TEKT2, TEKTL1, TEX9, THEMIS, THUMPD2, TMEM184A, TMPRSS4, TNFSF13, TOLLIP, TRIM10, TRIM7, TRIP12, TRPA1, TSSK4, TTC16, TXNDC9,
UBE2L5, UNC45B, UPK1B, UTS2R, VAV1, VGLL3, VWF, ZAR1, ZBED6, ZCCHC3, ZDHHC11, ZNF483, ZNF593OS, ZSCAN5B

Silenced gene: ZNF705A
